Organism: Homo sapiens
Source: Harmonizome dataset CMAP Signatures of Differentially Expressed Genes for Small Molecules
Set type: small molecule perturbation
Association: gene-small molecule associations by differential expression of gene following small molecule perturbation
Measurement: gene expression by microarray

Increased expression (98):
ACTR8 AGPAT2 AK1 AKR1C2 ALOX12 ANKRD2 APOBEC3G ATP2B4 BAIAP3 BCAM BCL2 BMP1 CASP3 CD8A CEP290 CGREF1 COL8A2 CPD CST4 CYP17A1 DIXDC1 DRC8 DXO EGFR ELSPBP1
ENPEP EPN2 ESR1 FGF2 FLJ11292 FMOD GABBR2 GHRHR GMPR GPR68 GSTP1 GYG2 HADHA HLA-J IGHM IRF2 ITGA3 ITM2B KATNB1 KHDRBS2 KLHL22 KLHL25 KPNA5 LIG4 LINC00339
LRP12 LTBP4 LYPD1 LZTFL1 LZTS3 MADCAM1 MED14 MPP2 MT1F MUC3B MYBPC3 NF2 NIPAL3 NPTX1 OBI1 OR7E156P PGAP3 PI4K2A PMAIP1 PTPRCAP RAB36 RALGPS1 RASGRP2 RCAN1 RFXAP
RNF19A RNMT ROBO3 RRP12 SASH1 SFTPC SHC1 SLCO2A1 SRI SSPN TFDP3 THOC5 TMEM231 TNP2 TUBA4B TULP1 UBE2I USP34 VAMP5 WWP2 ZC3H7B ZCCHC24 ZMIZ2

Decreased expression (99):
MAPK12 HLA-DRB1 PHACTR4 MYBL1 PCSK7 FAAP24 CPSF7 PARP16 MAPKBP1 FGGY TSPAN5 RIBC2 SNX16 C9orf40 FUZ MSX1 EPPK1 MNX1 CHIC2 TBX19 UAP1L1 MAST3 PYGB TUBA3C ZNF562
CEP97 SLC9A2 DECR2 ZNF14 TRAPPC14 STK16 ZNF7 TOE1 TOGARAM1 RPRM RCOR3 MAMLD1 KATNBL1 NECAB3 CHPF SAMHD1 FAAP100 DCAF16 NEO1 HOOK1 AHDC1 LDAF1 PRR15L INSIG2 KCNN4
SMAD7 SAV1 ZNF83 LMNB1 BTBD2 CEP85 ZNF574 KCTD20 MED15 FKBPL DUSP5 RNF38 TRIM25 SCAMP4 BBS10 GUSBP3 GTF2H2B TMA16 ZNHIT2 LHFPL2 ITPKC SLC39A7 ARFGAP1 CAPN15 CUEDC1
KIFC1 PLEKHO1 ASPSCR1 LOC202181 DDX31 BCORL1 LHPP BAP1 HYOU1 STEEP1 ARMC7 ALPK1 WEE1 STAG3 SMAD5 CIAO3 NR1H2 ZNF184 FAM114A1 NOTCH1 NUS1P3 IFNGR2 USP36 SHROOM2

Gene set: tomatidine-7166
